# CPC006 A549 24H-tg101348-11.1

Organism: Homo sapiens
Source: Enrichr library LINCS L1000 Chem Pert
Set type: genes differentially expressed after treatment with a drug or compound
Resource: https://clue.io/

Up-regulated or higher (60):
- MSH6 (mutS homolog 6)
- EP400 (E1A binding protein p400)
- FOXC2 (forkhead box C2)
- HNRNPA3 (heterogeneous nuclear ribonucleoprotein A3)
- JUN (Jun proto-oncogene, AP-1 transcription factor subunit)
- TCTA (T cell leukemia translocation altered)
- CIZ1 (CDKN1A interacting zinc finger protein 1)
- FRS2 (fibroblast growth factor receptor substrate 2)
- CBFA2T2 (CBFA2/RUNX1 partner transcriptional co-repressor 2)
- CTRB2 (chymotrypsinogen B2)
- NAXD (NAD(P)HX dehydratase)
- CLCN7 (Cl-/H+ antiporter 7)
- CYP2A7P1 (cytochrome P450 family 2 subfamily A member 7 pseudogene 1)
- CLTA (clathrin light chain A)
- P4HA2 (prolyl 4-hydroxylase subunit alpha 2)
- GZMH (granzyme H)
- ELP4 (elongator acetyltransferase complex subunit 4)
- AQP4 (aquaporin 4)
- PLPBP (pyridoxal phosphate binding protein)
- CASP6 (caspase 6)
- FRZB (frizzled related protein)
- AOX1 (aldehyde oxidase 1)
- KBTBD11 (kelch repeat and BTB domain containing 11)
- EGFR (epidermal growth factor receptor)
- APOE (apolipoprotein E)
- HUS1 (HUS1 checkpoint clamp component)
- AMDHD2 (amidohydrolase domain containing 2)
- GALNT10 (polypeptide N-acetylgalactosaminyltransferase 10)
- DLGAP4 (DLG associated protein 4)
- STK10 (serine/threonine kinase 10)
- CHRND (cholinergic receptor nicotinic delta subunit)
- HERC5 (HECT and RLD domain containing E3 ubiquitin protein ligase 5)
- CCDC85B (coiled-coil domain containing 85B)
- CHRDL1 (chordin like 1)
- PNP (purine nucleoside phosphorylase)
- DUSP4 (dual specificity phosphatase 4)
- ARHGAP28 (Rho GTPase activating protein 28)
- GNL3L (G protein nucleolar 3 like)
- EI24 (EI24 autophagy associated transmembrane protein)
- GNB5 (G protein subunit beta 5)
- TAF1A (TATA-box binding protein associated factor, RNA polymerase I subunit A)
- COMMD4 (COMM domain containing 4)
- NOTCH1 (notch receptor 1)
- CLASP2 (cytoplasmic linker associated protein 2)
- TRIM13 (tripartite motif containing 13)
- GHR (growth hormone receptor)
- APRT (adenine phosphoribosyltransferase)
- DLGAP1 (DLG associated protein 1)
- ABL1 (ABL proto-oncogene 1, non-receptor tyrosine kinase)
- AKAP13 (A-kinase anchoring protein 13)
- CA12 (carbonic anhydrase 12)
- ODR4 (odr-4 GPCR localization factor homolog)
- DSG2 (desmoglein 2)
- BTF3P11 (basic transcription factor 3 pseudogene 11)
- RAD50 (RAD50 double strand break repair protein)
- ABI2 (abl interactor 2)
- ETV2 (ETS variant transcription factor 2)
- MKNK1 (MAPK interacting serine/threonine kinase 1)
- AICDA (activation induced cytidine deaminase)
- BATF (basic leucine zipper ATF-like transcription factor)

Down-regulated or lower (93):
ABHD2, ABHD6, ACTB, ADAM5, ADGRE3, AGRN, AMBRA1, AMD1, AMH, ANKHD1, ANKLE2, ANXA5, APAF1, APPBP2, ARHGAP25, ARHGAP26, ARHGDIB, ARL1, ARMC8, ARSB, ASB1, ASS1, ASTN1, ATOX1, ATP6V1D,
AURKA, BAD, BAHD1, C10orf95, CA5BP1, CACNA1I, CD47, CD84, CD86, CDH18, CDKL5, CENPA, CES3, DAXX, DBN1, DCAKD, DDX17, DEGS1, DICER1, DNAJC12, DTNB, DUSP3, EED, EID1, ELMO1,
FAM149B1, FERMT2, FMO2, FOLH1, FRAT2, FRMPD4, FUBP1, GABRG2, GFI1B, GJB5, GK, GMIP, GNAS, GORASP2, GPATCH3, GPX7, GUCY1A2, H2AC8, HLA-B, IL1B, ITPR1, JMJD6, LAGE3, LLPH, LOC1720,
LSR, MVB12B, MYL9, NENF, PAFAH1B3, PHKB, PIP4K2B, PLEKHH3, PTPN21, PTPRC, REX1BD, SACK1E, SH3BP5, SSBP2, STAT5B, TFDP1, TIMM17B, ZNF862
